Set: BD-47-NP88_1uM
Species: Homo sapiens
Database: Harmonizome dataset NIBR DRUG-seq U2OS MoA Box Gene Expression Profiles
Description: Dose=1uM, A-967079, TRPA1 Antagonists targeting TRPA1 (Novartis, 42641861)
Link: https://pubchem.ncbi.nlm.nih.gov/compound/42641861
Set type: drug perturbation
Association: gene-drug perturbation associations by differential expression of gene following drug perturbation
Measurement: gene expression by RNA-seq

Decreased expression (3):
- C21orf58 (chromosome 21 open reading frame 58)
- TM9SF3 (transmembrane 9 superfamily member 3)
- RPL11 (ribosomal protein L11)
